Organism: Homo sapiens
Source: Harmonizome dataset CM4AI KOLF21J CRISPRi Gene Perturbation Atlas
Set type: gene perturbation
Association: gene-gene perturbation associations by differential expression of gene A following perturbation of gene B
Measurement: gene expression by RNA-seq

Increased expression (322):
NPFF LMOD2 NCCRP1 PLD6 NCAN BHLHA9 SDSL GGT5 PTGER4 C11orf87 THBD IDO2 IL5 PRELP HSD3B7 GRAMD2A ATOH7 CDCP2 FBXO39 MYO16 RASL10A AMPD1 PIERCE2 UPK1A INKA1
PRSS53 IER5L OR10A2 NME8 ADGRE3 PI16 GLYAT GJB3 AADACL4 XAF1 OR10A4 SPINK4 MUC6 ENTHD1 HORMAD1 UPB1 SDR9C7 TLR7 ERN2 DDN PAX6 ARHGAP36 C6orf58 S100A1 SPINK14
TREML1 ATOH8 TAS2R19 TRPC5OS SLC39A12 MYL4 RXRG CYP4A22 OR6J1 OR14I1 LGI1 KCNE2 NOL3 SSMEM1 ASB12 NEU4 SSTR5 KIAA2012 ASPG GYPB UNC45B BRINP3 MS4A15 OR51L1 CTAG2
OR52H1 CATSPERT CXCL13 HEY1 PKD2L1 MLN IFIT1B ADRB1 XKRX RASD1 LY6K TBX10 ARL14EPL CNTN3 FKBP6 SLC7A13 GGTA1 SPATA31H1 TBC1D3I CSP2 TMDD1 SPAAR SERTM2 LY6L CBY2
TMEM271 SMIM38 LOC112694756 SMIM40 LTF PCDHGC5 DMP1 LOC124901449 HDC IZUMO4 HHEX TAS2R31 P2RY6 CFHR5 RNF17 PDE6C LRRD1 TIFAB MAGEB2 MAG SLC22A25 ASIC3 LGSN SHC4 OR2D3
RBM44 CDKN2A SPDYC SLC12A3 RUNX3 MYH13 GDF10 NPIPB9 ZSCAN5B NPAS4 TMIGD2 AZIN2 CHST5 PRND TSPAN32 CEACAM16 KCNC2 KRT17 TBPL2 DMRTA2 MBOAT4 PIP PRR15L MT1A MST1
LST1 AMER3 TPPP2 POU3F2 NUTM2B IFI16 ZXDB KLHL1 ALOX15B SAMD5 FBXO40 PCDHGB5 LYL1 EVPLL BAHCC1 AQP6 ANKRD65 DGCR6 DRD5 SLC7A9 WFDC9 FAM209A COX6A2 TNR ISL2
A3GALT2 PDZRN4 FNDC1 RSAD2 P2RX1 MRI1 HAMP ISL1 OR56A4 NLRC3 LCNL1 POU2AF1 KCNA1 IFITM10 PSTPIP1 MOG SLC38A3 DNAH8 TTC34 PRTN3 IRX1 DRC1 ALDH3A1 ALDH1A2 RAB7B
KIF12 CEACAM20 ERVV-1 NMBR CCNA1 AHSG TMPRSS12 STRC LYZ RTN4RL1 TRPM2 TEX26 TRPM8 TMEM86A FOXS1 WFDC10A RNF222 FOXP3 NTN5 ABRA C10orf90 BCL6B SYNPO2L LHCGR CRYBB1
HSPA8 H2BC11 MRPL42 S100A13 RAB9A BMI1 MDP1 RAMP3 PI15 TP73 FDXACB1 TTC32 TRMT5 CRLS1 CSDE1 CDC20 LRRC39 MACROD2 RBM22 TBC1D32 PCOLCE2 ING5 PRKAA2 VPS37A ATP5PF
MGMT CCDC6 STAC2 GLYATL1 ZNF286A EIF3E STK3 ITLN2 C2CD2L INSM1 PYY ATP10D SEPTIN2 C1QBP RRP1 TAOK3 ZNF281 GABRA4 PREPL CDK8 TMEM70 ANGPTL1 GRHL3 UBC CUBN
FHL2 BCL11B IFT38 ENPP5 DCUN1D2 ETFBKMT GMNN UQCC5 TMEM220 TMEM167A CACUL1 AFG2A PSMC6 ZNF649 FLNA LIMD2 KCNQ5 CHORDC1 ATP5MC3 AFMID TIGD7 SELENOI AK2 ATP6V1G1 NOP16
AGTRAP RAB14 TCEA1 WIPF3 PSMA6 OSTF1 RNH1 GATC NUP210L RAD51 URI1 MMRN2 RNF138 ODAD3 RPUSD1 CDC73 THUMPD2 HILPDA DNMT3B ARL16 RXRA CTXN1

Decreased expression (152):
SMARCD3, OR56A1, RGS14, STAB2, IAPP, CELA2B, KMO, UNC5CL, CPLX1, KRT222, OTOA, RNASE4, HAO2, OR1F1, C1orf87, CPZ, FNDC5, DDTL, CALCA, ZIC4, NRSN1, PLEKHD1, KCTD21, B3GNT4, PDE11A,
SLC67A1, FSHR, CHL1, NICN1, PDYN, GMNC, PTGER2, SLC16A11, OR52A5, ANKRD42-DT, ATRNL1, PRR7, FAM13C, FNDC10, LMF2, PIGW, HTR2C, MRM1, HLA-DRB1, RAMACL, CATSPERQ, PSMB9, PLCL2, GIT2, NDUFAF7,
ARF5, GNG10, GADD45G, MPP2, H3C12, CTNNA2, PXMP4, HS2ST1, LSR, ARL2BP, TEK, DFFA, SYT11, NAP1L3, NUP62, ASPSCR1, CDH13, WASHC5, KCNMB2, TCOF1, ALDH7A1, TVP23A, RARRES2, ALKBH3, DEUP1,
SYK, SCUBE3, HJV, ARHGEF10L, FRY, LMO7, WNT5B, COL1A2, ALS2CL, TSPAN18, APOBEC3B, RFLNB, NUDT17, UTRN, TM9SF3, KIAA1549, GPR153, GMPPA, NSUN2, TNRC6B, PKLR, FCSK, CCDC159, MDH1B, GHRHR,
FGGY, DTNB, GGA1, TMSB4X, EDARADD, PTCHD1, SYNE2, CALB1, PSMG3, ID1, GNAS, CTSZ, SDC2, FOXO3, ATP6V1F, SCAP, APTX, GOSR1, NDFIP2, RHBDL3, RCAN3, PCSK9, ANK3, PDZD11, TMC1,
TBC1D16, TPM1, TSPAN3, TUSC1, SHTN1, HIPK2, GNGT1, GAL, FMO4, ZNF555, NFKBID, MME, TRIM22, CNTN1, PURA, SERPINB9, SV2A, IFIT3, SLC25A21, C18orf32, SULT1A1, SLC39A10, TMEM160, STARD3, KLHL3,
BFSP1, GRB10

Set: CNOT10
CCR4-NOT transcription complex, subunit 10.  (NCBI Entrez Gene Database, 25904)
